Set: BRD-K24394971
Species: Homo sapiens
Database: Harmonizome dataset LINCS L1000 CMAP Chemical Perturbation Consensus Signatures
Set type: small molecule perturbation
Association: gene-small molecule associations by differential expression of gene following small molecule perturbation
Measurement: gene expression by L1000 assay

Increased expression (3):
KDM3A CDC25B RYR1

Decreased expression (3):
STAP2, RPS5, RELB
